Organism: Homo sapiens
Source: Harmonizome dataset CMAP Signatures of Differentially Expressed Genes for Small Molecules
Set type: small molecule perturbation
Association: gene-small molecule associations by differential expression of gene following small molecule perturbation
Measurement: gene expression by microarray

Increased expression (99):
- ABCB9 (ATP binding cassette subfamily B member 9)
- ABCC3 (ATP binding cassette subfamily C member 3)
- ADAM17 (ADAM metallopeptidase domain 17)
- ADAP2 (ArfGAP with dual PH domains 2)
- AK1 (adenylate kinase 1)
- ALDH4A1 (aldehyde dehydrogenase 4 family member A1)
- AP1M2 (adaptor related protein complex 1 subunit mu 2)
- ARHGAP26 (Rho GTPase activating protein 26)
- ATP2C2 (ATPase secretory pathway Ca2+ transporting 2)
- ATP6V0E1 (ATPase H+ transporting V0 subunit e1)
- AURKA (aurora kinase A)
- BCL6 (BCL6 transcription repressor)
- BICD1 (BICD cargo adaptor 1)
- BIRC3 (baculoviral IAP repeat containing 3)
- CA9 (carbonic anhydrase 9)
- CCNG2 (cyclin G2)
- CCR2 (C-C motif chemokine receptor 2)
- CD4 (CD4 molecule)
- CDK13 (cyclin dependent kinase 13)
- CEP162 (centrosomal protein 162)
- CISH (cytokine inducible SH2 containing protein)
- CNPPD1 (cyclin Pas1/PHO80 domain containing 1)
- COL3A1 (collagen type III alpha 1 chain)
- COL7A1 (collagen type VII alpha 1 chain)
- CPEB1 (cytoplasmic polyadenylation element binding protein 1)
- CUL7 (cullin 7)
- CXCL5 (C-X-C motif chemokine ligand 5)
- DTNA (dystrobrevin alpha)
- DTX3 (deltex E3 ubiquitin ligase 3)
- DUSP8 (dual specificity phosphatase 8)
- E2F4 (E2F transcription factor 4)
- EFEMP1 (EGF-like fibulin extracellular matrix protein 1)
- EIF3M (eukaryotic translation initiation factor 3 subunit M)
- EPHX2 (epoxide hydrolase 2)
- ETV6 (ETS variant transcription factor 6)
- FGF5 (fibroblast growth factor 5)
- FLJ11292
- GOLGA2 (golgin A2)
- GPC1 (glypican 1)
- GPR17 (G protein-coupled receptor 17)
- HERC6 (HECT and RLD domain containing E3 ubiquitin protein ligase family member 6)
- IFI27 (interferon alpha inducible protein 27)
- IFI6 (interferon alpha inducible protein 6)
- IFIH1 (interferon induced with helicase C domain 1)
- IFITM1 (interferon induced transmembrane protein 1)
- IFT27 (intraflagellar transport 27)
- IPO8 (importin 8)
- KAZN (kazrin, periplakin interacting protein)
- KHK (ketohexokinase)
- KRT6B (keratin 6B)
- LRP4 (LDL receptor related protein 4)
- LSM4 (LSM4 homolog, U6 small nuclear RNA and mRNA degradation associated)
- MAPRE2 (microtubule associated protein RP/EB family member 2)
- MDFIC (MyoD family inhibitor domain containing)
- MEF2D (myocyte enhancer factor 2D)
- MGAT2 (alpha-1,6-mannosyl-glycoprotein 2-beta-N-acetylglucosaminyltransferase)
- MX1 (MX dynamin like GTPase 1)
- MYL4 (myosin light chain 4)
- MYRF (myelin regulatory factor)
- NDE1 (nudE neurodevelopment protein 1)
- OAS1 (2'-5'-oligoadenylate synthetase 1)
- OAS2 (2'-5'-oligoadenylate synthetase 2)
- OAS3 (2'-5'-oligoadenylate synthetase 3)
- PHF20L1 (PHD finger protein 20 like 1)
- PIP (prolactin induced protein)
- PRELID3A (PRELI domain containing 3A)
- PRKCA (protein kinase C alpha)
- PTPN11 (protein tyrosine phosphatase non-receptor type 11)
- PTPN21 (protein tyrosine phosphatase non-receptor type 21)
- RRP12 (ribosomal RNA processing 12 homolog)
- SBNO2 (strawberry notch homolog 2)
- SCG5 (secretogranin V)
- SERPINA3 (serpin family A member 3)
- SIDT2 (SID1 transmembrane family member 2)
- SIRT5 (sirtuin 5)
- SLC22A14 (solute carrier family 22 member 14)
- SPOCK3 (SPARC (osteonectin), cwcv and kazal like domains proteoglycan 3)
- SPTAN1 (spectrin alpha, non-erythrocytic 1)
- ST6GALNAC2 (ST6 N-acetylgalactosaminide alpha-2,6-sialyltransferase 2)
- SYDE1 (synapse defective Rho GTPase activating protein 1)
- SYT11 (synaptotagmin 11)
- TAF9B (TATA-box binding protein associated factor 9b)
- TCF12 (transcription factor 12)
- THOC5 (THO complex subunit 5)
- TMEM63A (transmembrane protein 63A)
- TMT1A (thiol methyltransferase 1A)
- TRAK1 (trafficking kinesin protein 1)
- TRANK1 (tetratricopeptide repeat and ankyrin repeat containing 1)
- TRIO (trio Rho guanine nucleotide exchange factor)
- TSBP1 (testis expressed basic protein 1)
- TUT1 (terminal uridylyl transferase 1, U6 snRNA-specific)
- USP5 (ubiquitin specific peptidase 5)
- VNN1 (vanin 1)
- WDR25 (WD repeat domain 25)
- ZCWPW1 (zinc finger CW-type and PWWP domain containing 1)
- ZFTRAF1 (zinc finger TRAF-type and ring finger containing 1)
- ZMIZ2 (zinc finger MIZ-type containing 2)
- ZNF675 (zinc finger protein 675)
- ZNF85 (zinc finger protein 85)

Decreased expression (97):
- ADPRM (ADP-ribose/CDP-alcohol diphosphatase, manganese dependent)
- AKR1B1 (aldo-keto reductase family 1 member B)
- AP1AR (adaptor related protein complex 1 associated regulatory protein)
- APPL1 (adaptor protein, phosphotyrosine interacting with PH domain and leucine zipper 1)
- ATAD2B (ATPase family AAA domain containing 2B)
- ATAD3A (ATPase family AAA domain containing 3A)
- ATP7B (ATPase copper transporting beta)
- B4GALNT1 (beta-1,4-N-acetyl-galactosaminyltransferase 1)
- BAG4 (BAG cochaperone 4)
- BAHD1 (bromo adjacent homology domain containing 1)
- BORA (BORA aurora kinase A activator)
- CAMTA2 (calmodulin binding transcription activator 2)
- CCDC68 (coiled-coil domain containing 68)
- CCRL2 (C-C motif chemokine receptor like 2)
- CEP72 (centrosomal protein 72)
- CFAP69 (cilia and flagella associated protein 69)
- CHST10 (carbohydrate sulfotransferase 10)
- CINP (cyclin dependent kinase 2 interacting protein)
- CYP17A1 (cytochrome P450 family 17 subfamily A member 1)
- DAPP1 (dual adaptor of phosphotyrosine and 3-phosphoinositides 1)
- DGAT1 (diacylglycerol O-acyltransferase 1)
- DHRS11 (dehydrogenase/reductase 11)
- DLK1 (delta like non-canonical Notch ligand 1)
- DLK2 (delta like non-canonical Notch ligand 2)
- EFNA3 (ephrin A3)
- EXOC3 (exocyst complex component 3)
- FBXL4 (F-box and leucine rich repeat protein 4)
- FGD6 (FYVE, RhoGEF and PH domain containing 6)
- FPGS (folylpolyglutamate synthase)
- FSD1 (fibronectin type III and SPRY domain containing 1)
- FZD3 (frizzled class receptor 3)
- GPATCH2L (G-patch domain containing 2 like)
- H1-3 (H1.3 linker histone, cluster member)
- H2AC17 (H2A clustered histone 17)
- HIRA (histone cell cycle regulator)
- HMOX1 (heme oxygenase 1)
- HSD3B2 (hydroxy-delta-5-steroid dehydrogenase, 3 beta- and steroid delta-isomerase 2)
- IL11RA (interleukin 11 receptor subunit alpha)
- INF2 (inverted formin 2)
- KCNJ2 (potassium inwardly rectifying channel subfamily J member 2)
- KIAA0232 (KIAA0232)
- KIFC1 (kinesin family member C1)
- KIRREL1 (kirre like nephrin family adhesion molecule 1)
- LNPEP (leucyl and cystinyl aminopeptidase)
- LOC100127972
- LSR (lipolysis stimulated lipoprotein receptor)
- LZTR1 (leucine zipper like post translational regulator 1)
- MANBA (mannosidase beta)
- MAP1S (microtubule associated protein 1S)
- MBTPS2 (membrane bound transcription factor peptidase, site 2)
- METTL2B (methyltransferase 2B, tRNA N3-cytidine)
- MFGE8 (milk fat globule EGF and factor V/VIII domain containing)
- MINDY3 (MINDY lysine 48 deubiquitinase 3)
- MITF (melanocyte inducing transcription factor)
- MTNAP1 (mitochondrial nucleoid associated protein 1)
- NBEAL2 (neurobeachin like 2)
- NDRG4 (NDRG family member 4)
- NUDT9 (nudix hydrolase 9)
- ODF2 (outer dense fiber of sperm tails 2)
- OGFRL1 (opioid growth factor receptor like 1)
- OSGEPL1 (O-sialoglycoprotein endopeptidase like 1)
- P3H2 (prolyl 3-hydroxylase 2)
- PDE12 (phosphodiesterase 12)
- PDXDC1 (pyridoxal dependent decarboxylase domain containing 1)
- PIM2 (Pim-2 proto-oncogene, serine/threonine kinase)
- PLCD1 (phospholipase C delta 1)
- PLEKHJ1 (pleckstrin homology domain containing J1)
- PNRC1 (proline rich nuclear receptor coactivator 1)
- POR (cytochrome p450 oxidoreductase)
- RAB8B (RAB8B, member RAS oncogene family)
- RASSF8 (Ras association domain family member 8)
- REPS2 (RALBP1 associated Eps domain containing 2)
- RPAP2 (RNA polymerase II associated protein 2)
- RPP25 (ribonuclease P/MRP subunit p25)
- RPS17P5 (ribosomal protein S17 pseudogene 5)
- SCAI (suppressor of cancer cell invasion)
- SCMH1 (Scm polycomb group protein homolog 1)
- SECISBP2 (SECIS binding protein 2)
- SLC22A4 (solute carrier family 22 member 4)
- SLC67A1 (solute carrier family 67 member 1)
- SPSB1 (splA/ryanodine receptor domain and SOCS box containing 1)
- SRBD1 (S1 RNA binding domain 1)
- ST3GAL5 (ST3 beta-galactoside alpha-2,3-sialyltransferase 5)
- STAR (steroidogenic acute regulatory protein)
- STARD3 (StAR related lipid transfer domain containing 3)
- TBC1D19 (TBC1 domain family member 19)
- TCN1 (transcobalamin 1)
- TNNI3 (troponin I3, cardiac type)
- TPST2 (tyrosylprotein sulfotransferase 2)
- TRMT13 (tRNA methyltransferase 13)
- USB1 (U6 snRNA biogenesis phosphodiesterase 1)
- WNT7A (Wnt family member 7A)
- ZC3H12A (zinc finger CCCH-type containing 12A)
- ZNF197 (zinc finger protein 197)
- ZNF230 (zinc finger protein 230)
- ZNF34 (zinc finger protein 34)
- ZNF385D (zinc finger protein 385D)

Gene set: imipenem-7294
